Gene list: Posaconazole_NCI-H2030
Species: Homo sapiens
Database: Harmonizome dataset Tahoe Therapeutics Tahoe 100M Perturbation Atlas
Description: Posaconazole perturbation in NCI-H2030 cell line (Tahoe Therapeutics)
Set type: drug perturbation
Association: gene-drug perturbation associations by differential expression of gene following drug perturbation
Measurement: gene expression by RNA-seq

Increased expression (100):
- HSP90B1 (heat shock protein 90 beta family member 1)
- UBASH3B (ubiquitin associated and SH3 domain containing B)
- FMNL2 (formin like 2)
- RBM39 (RNA binding motif protein 39)
- SCD (stearoyl-CoA desaturase)
- EEF2 (eukaryotic translation elongation factor 2)
- HMGCS1 (3-hydroxy-3-methylglutaryl-CoA synthase 1)
- MCL1 (MCL1 apoptosis regulator, BCL2 family member)
- PPP3CA (protein phosphatase 3 catalytic subunit alpha)
- HSPA5 (heat shock protein family A (Hsp70) member 5)
- MLLT10 (MLLT10 histone lysine methyltransferase DOT1L cofactor)
- P4HB (prolyl 4-hydroxylase subunit beta)
- FDPS (farnesyl diphosphate synthase)
- PDIA6 (protein disulfide isomerase family A member 6)
- FNBP1L (formin binding protein 1 like)
- TPM3 (tropomyosin 3)
- APP (amyloid beta precursor protein)
- RPL23 (ribosomal protein L23)
- PCBP2 (poly(rC) binding protein 2)
- LANCL1 (LanC like glutathione S-transferase 1)
- SPTBN1 (spectrin beta, non-erythrocytic 1)
- ZNF292 (zinc finger protein 292)
- HNRNPA1 (heterogeneous nuclear ribonucleoprotein A1)
- RBPJ (recombination signal binding protein for immunoglobulin kappa J region)
- NCEH1 (neutral cholesterol ester hydrolase 1)
- TRA2A (transformer 2 alpha homolog)
- ZFAND3 (zinc finger AN1-type containing 3)
- TMSB10 (thymosin beta 10)
- RPS4Y1 (ribosomal protein S4 Y-linked 1)
- CCNL1 (cyclin L1)
- CALR (calreticulin)
- HNRNPA2B1 (heterogeneous nuclear ribonucleoprotein A2/B1)
- UBR5 (ubiquitin protein ligase E3 component n-recognin 5)
- FLNB (filamin B)
- HSPA8 (heat shock protein family A (Hsp70) member 8)
- WAC (WW domain containing adaptor with coiled-coil)
- NFAT5 (nuclear factor of activated T cells 5)
- ELL2 (elongation factor for RNA polymerase II 2)
- TRIO (trio Rho guanine nucleotide exchange factor)
- RAB6A (RAB6A, member RAS oncogene family)
- MARCHF6 (membrane associated ring-CH-type finger 6)
- HERPUD1 (homocysteine inducible ER protein with ubiquitin like domain 1)
- PPP2R2A (protein phosphatase 2 regulatory subunit Balpha)
- SREBF2 (sterol regulatory element binding transcription factor 2)
- PDIA3 (protein disulfide isomerase family A member 3)
- APLP2 (amyloid beta precursor like protein 2)
- NPM1 (nucleophosmin 1)
- TPD52 (tumor protein D52)
- PUM2 (pumilio RNA binding family member 2)
- NDRG1 (N-myc downstream regulated 1)
- ANXA5 (annexin A5)
- ACSS2 (acyl-CoA synthetase short chain family member 2)
- AKAP13 (A-kinase anchoring protein 13)
- GPRC5A (G protein-coupled receptor class C group 5 member A)
- HNRNPH3 (heterogeneous nuclear ribonucleoprotein H3)
- PARD3 (par-3 family cell polarity regulator)
- DYRK1A (dual specificity tyrosine phosphorylation regulated kinase 1A)
- LPP (LIM domain containing preferred translocation partner in lipoma)
- MYH9 (myosin heavy chain 9)
- CNOT1 (CCR4-NOT transcription complex subunit 1)
- CUL3 (cullin 3)
- PUM1 (pumilio RNA binding family member 1)
- CALU (calumenin)
- HYOU1 (hypoxia up-regulated 1)
- CDC73 (cell division cycle 73)
- ARHGAP29 (Rho GTPase activating protein 29)
- MRTFA (myocardin related transcription factor A)
- SFTPA2 (surfactant protein A2)
- MATR3 (matrin 3)
- ADAM17 (ADAM metallopeptidase domain 17)
- ANXA1 (annexin A1)
- ERRFI1 (ERBB receptor feedback inhibitor 1)
- UGCG (UDP-glucose ceramide glucosyltransferase)
- CTNNB1 (catenin beta 1)
- RICTOR (RPTOR independent companion of MTOR complex 2)
- UAP1 (UDP-N-acetylglucosamine pyrophosphorylase 1)
- KDM3A (lysine demethylase 3A)
- ADAM9 (ADAM metallopeptidase domain 9)
- PRR16 (proline rich 16)
- YME1L1 (YME1 like 1 ATPase)
- RPL3 (ribosomal protein L3)
- PLOD2 (procollagen-lysine,2-oxoglutarate 5-dioxygenase 2)
- KIF5B (kinesin family member 5B)
- EEF1A1 (eukaryotic translation elongation factor 1 alpha 1)
- EWSR1 (EWS RNA binding protein 1)
- MSMO1 (methylsterol monooxygenase 1)
- CASC3 (CASC3 exon junction complex subunit)
- NCKAP1 (NCK associated protein 1)
- NUP153 (nucleoporin 153)
- PAWR (pro-apoptotic WT1 regulator)
- HSP90AB1 (heat shock protein 90 alpha family class B member 1)
- YTHDF3 (YTH N6-methyladenosine RNA binding protein F3)
- CNOT6L (CCR4-NOT transcription complex subunit 6 like)
- TOP2A (DNA topoisomerase II alpha)
- YWHAZ (tyrosine 3-monooxygenase/tryptophan 5-monooxygenase activation protein zeta)
- ELOVL5 (ELOVL fatty acid elongase 5)
- GFPT1 (glutamine--fructose-6-phosphate transaminase 1)
- ANKRD11 (ankyrin repeat domain 11)
- FTH1 (ferritin heavy chain 1)
- BNIP3L (BCL2 interacting protein 3 like)

Decreased expression (100):
GRAMD1B, PM20D1, PDE4D, ROBO2, GAPDH, TXNRD1, ACTG1, THSD4, PITPNC1, TM4SF1, KYNU, TFPI2, BICC1, VIM, HDAC9, OSMR, MT2A, SVIL, CYP1B1, AKAP12, POTEF, MAML3, GLIS3, CMIP, DOCK5,
NR4A2, VPS13B, NTN4, EFNA5, IER3, EHBP1, PTMA, ASPH, SPIDR, MTHFD1L, FAM107B, AK1, MTHFD2L, HSP90AA1, SEMA3C, IGF1R, ASAP1, EIF4G3, EXOC6B, DENND4A, NAV3, TRIP11, TFPI, AGO2, BABAM2,
TBC1D5, USP34, MKLN1, EGFR, PRKN, CYP24A1, WWOX, KLF6, ITFG1, RSPO3, RASAL2, MAP3K20, SHANK2, ASH1L, ITGA2, TPT1, NCOA7, SEMA3A, NRG1, BIRC3, IMMP2L, MYO9A, RPTOR, MSRB3, NAALADL2,
PDE10A, TPM4, PCNX4, BICD1, IGFBP4, LOC102724023, PARD3B, BPTF, FGB, NEGR1, ANKRD12, TAS2R14, SRGAP1, RNF213, ATM, BASP1, THBS1, FOXP1, ZBTB20, CDK12, NSUN6, GNB1, MIPOL1, RPLP1, TBCA
